Organism: Homo sapiens
Source: BioGRID ORCS
Library: Human CRISPR Library v.1.1 (CRISPRn, knockout, Cas9)
Format: Pool, negative selection
Genes scored: 17995
Analysis: BAGEL
Hit criterion: Score.1 (Bayes Factor) > 0.0
Study: Behan FM (2019), PMID 30971826

Hits (1561):
LSM7, LSM5, LSM3, LSM2, LRR1, KIF23, KIF11, IMP3, IARS1, HSPA9, HNRNPK, H2BC7, HINFP, GTPBP4, FAU, FAM86B1, EIF4E, EIF4A3, EIF3B, EIF1AX, DTL, DNM2, DHDDS, DBR1, DARS1,
CWC22, CSE1L, CRKL, CPSF3, COPB1, CKAP5, CDC27, CCT3, CCNK, BIRC5, BCL2L2-PABPN1, BANF1, AURKB, ATP6V1A, ATP6V0D1, ATP6V0C, ARL2, ALYREF, ALDOA, ACTR10, ABCE1, YARS1, WDR43, UBTF, UBL5,
UBE2I, UBA52, TUBB, TUBA1B, SUPT16H, SRSF2, SRP54, SNRPG, SNRPF, SNRPE, SNRPD3, SNRPD1, SNRPA1, SMU1, PRELID3B, SF3B5, SF3B3, SF3B6, SEC61A1, RRM1, RPS8, RPS7, RPS4X, RPS3, RPS29,
RPS28, RPS23, RPS21, RPS20, RPS19, RPS18, RPS15A, RPS15, RPS14, RPS11, RPL8, RPL5, RPL37A, RPL34, RPL31, RPL30, RPL27A, RPL23A, RPL23, RPL15, RPL13, RPL11, RPA3, RGPD6, RCC1,
RBM14, RAN, RAC1, PUF60, PSMD6, PSMC3, PSMC2, PSMB4, PSMB3, PSMB2, PSMA6, PSMA3, PSMA2, PRPF38A, PRPF19, PRMT1, PPP1R7, POLR2K, POLR2B, POLR2A, POLD1, PLK1, PLGLB2, PKMYT1, PHB2,
PHB1, PFDN6, PAFAH1B1, ORC6, NPIPA5, NOP58, NIP7, SNU13, NEDD8, CIAO3, MED6, MED14, MAD2L1, LUC7L3, YRDC, RUVBL2, SF1, ESPL1, ARIH1, RPL6, POLR3A, GSPT1, NCBP2, SUPT5H, SPC24,
RTF2, RPL36, RPL7A, RPL18A, ALG1, YBX1, NAA38, RRN3, PCNA, SF3A3, COPS5, UTP4, PSMD3, ANAPC10, THOC2, SUPV3L1, PRPF31, PPIL2, FERMT2, CHMP2A, SPC25, COPB2, RPS5, TOP2A, WEE1,
SARS1, POLR2G, CDC16, CDK1, PSMD11, MARS1, HMGCS1, AARS1, ATP6V1C1, ARMC7, NSF, CLP1, INTS6, TSLIG1, VPS25, GINS2, SBDS, MAK16, NUTF2, GINS1, ATP2A2, TRAPPC3, SRSF3, RPS12, TRIM37,
MED4, XRCC6, CCT6A, MCM2, DAD1, RANGAP1, TSR2, NARS1, COPS8, RPLP0, ERH, RPL3, IGBP1, FARSB, HNRNPL, GPN2, DYNC1I2, SMARCA5, MED20, PSMA7, CENPE, EEF2, VCP, PSMA1, GMPPB,
SRSF1, RPL17, RAD51, ITGAV, SYMPK, INTS11, POLR1F, CDC42, NAA50, KAT8, RSL24D1, MCM7, CNOT3, POLR2C, EPRS1, KIF18A, MED11, PRIM1, QARS1, DHX15, NCBP1, TUBGCP4, RBMX, WDR48, SRSF7,
RACGAP1, CDK9, ALG2, NAT10, RPL32, PFN1, RPA1, XAB2, RPL19, WDR75, SRP19, PRELID1, GINS4, SNW1, GAPDH, UPF2, ATP6V0E1, TCP1, EFTUD2, RPL10A, DHX8, POLR3B, IPO11, CARS1, RPSA,
SEC13, H2BC15, SNRNP27, KPNB1, GTF2A2, SF3B2, ACTR2, MFAP1, SNRNP25, CHMP4B, CENPC, NAPA, CDS2, PSMC6, DTYMK, ERCC3, SNRPB, CDC23, NHLRC2, LTO1, EIF2B2, H2BC3, COPS2, ANAPC4, RPL21,
CTDP1, PSMG4, DUT, U2AF2, SNRNP200, SMC1A, U2AF1, HARS1, WDR33, PSMD2, PMPCB, TANGO6, EIF3A, ANAPC1, COPS6, H2BC9, TOMM22, POLR1B, TTC27, DDX54, TIMM9, PSMB5, PGAM4, DKC1, PDPK1,
EEF1A1, TRMT112, CCT8, CDK7, DDX47, NOP14, RPL12, NUP160, H2AC14, WDHD1, MYC, SART3, RPAP1, SEM1, NUP93, LARS1, POLR2F, GTF2E1, LCE1E, PSMA5, CENPK, ALG1L1P, RBBP4, LAS1L, DDB1,
ISCU, NELFCD, TOP3A, GTF2B, ECD, EIF2B4, NSL1, POLR2E, CDC7, RBBP5, UBE2M, SDAD1, CDC20, NPLOC4, SNRPD2, GPN1, MCM6, NUP85, GTF2E2, RAD51C, ZNHIT2, NUP133, TRNT1, TONSL, SACM1L,
NOP16, NAA15, GUK1, NUBP1, INTS4, FIP1L1, USP5, BRF2, PRC1, SPDL1, SSU72, VARS1, PDCD7, BUD23, RPL7, POLA2, BUB3, RBM17, RPL18, EXOSC6, USP39, CHMP6, ACTL6A, ACTB, INCENP,
RACK1, TAF6, PRPF38B, RPL26, RIOK1, CDC123, RPLP2, UBE2C, SMC3, EXOSC7, PNPT1, NIFK, SDE2, TUBA1C, CHEK1, DHX37, GNL3, EXOSC9, ETFRF1, MED31, SPCS3, CINP, LSM4, TICRR, CEBPZ,
PWP2, GRPEL1, GRWD1, CENPM, TXNL4B, SMC4, METTL16, NDUFC2-KCTD14, TUBGCP3, RPL36A, KARS1, RBX1, PPP1R11, SUPT6H, HAUS1, RPS27A, KIN, EIF3D, NOP56, PPP1R12A, ITGB5, ATP5F1A, PCBP2, ARPC4, ENY2,
RPP38, SLC35B1, CENPN, DDOST, EIF2S3, UBA1, CRNKL1, RCL1, DDX20, GPS1, TXNL4A, HAUS3, TUBG1, NUF2, COPA, NAPG, VPS28, SLC25A3, SOD1, EIF3I, MVK, EIF2B3, HCFC1, TUT1, PPP2R1A,
PPP1CB, NUP88, CLNS1A, CPSF2, NUDT21, TPX2, PRPF4, PRAMEF6, SF3A2, DDX59, AHCTF1, ATP5PD, HSPE1, SNUPN, PFDN2, MFN2, RPLP1, PSMD1, POLR2H, HEATR1, SSRP1, PAM16, TIMM13, RPS9, SKIC8,
PPP4C, ABCB7, ATP6V1B2, NOL10, NKAP, INTS2, PSMD14, NRF1, RPL27, MRPL58, EIF3CL, RPS16, RAE1, SNAPC4, STX18, DYNLRB1, RFC4, RABGGTB, SF3B4, RPL7L1, H3C13, DCTN6, TOPBP1, SEH1L, RPL14,
EXOSC3, CCNA2, NELFA, FARSA, HYPK, PLA2G10, CIAO2B, ELP1, PCID2, RHOA, SMG6, AFG2A, TBCB, RPA2, ATP6V1H, RPF2, RPL13A, PSMB1, SMC6, CCND1, CDC26, INTS9, GAK, MAT2A, CHAF1B,
PSMD13, DDX10, SAE1, TFIP11, PPA1, AAMP, WDR82, POMP, DONSON, RPL4, TBC1D3F, PSMD12, FBXO5, DCTN2, IQCB1, POLR3K, NOC2L, CDT1, NCAPD2, DDX18, RPL22, MPHOSPH10, SCFD1, COPZ1, EIF2S1,
RINT1, NSA2, EIF3F, RAD21, CCT7, GMPS, POLR2L, PPAN, HAUS6, MZT1, POLE2, RPS13, H2BC4, ATP6V1D, CHCHD4, RNMT, DYNC1H1, PSMB7, SNRNP35, RHEB, SF3A1, MOCS3, RPS24, NCAPG, XRCC5,
WARS1, ALG11, ELP3, TRIM49D1, MED22, DDX56, BUD31, DIMT1, RRM2, UXT, DCTN3, NEDD1, ANKLE2, HAUS4, NOL6, HAUS7, SPOUT1, NUBP2, SEC61G, NOP53, MCM5, FBXO42, MED30, MRPS33, U2SURP,
DCTN5, POLR2I, AQR, NRDE2, RNF113A, PPWD1, ARPC3, AP2S1, CTU1, CDC73, CCT2, ATP6V1E1, YAE1, MDN1, ATP5F1D, RFC5, ATP6AP2, DHX36, TPR, CRCP, TM2D2, RIOK2, NUS1, INTS7, POLR3F,
NELFB, MEPCE, SIN3A, YJU2, ZPR1, DPH3, SKA1, ATR, EXOSC8, SEC62, HNRNPU, CARD10, HTATSF1, RRS1, EXOSC2, MTOR, GARS1, GGPS1, KRTAP9-4, PSMC4, RBBP6, MRPS21, ELP4, PRPF8, ELL,
RABGGTA, NUP50, POP1, RPL28, PLRG1, ATXN10, CUL3, CTR9, CFAP298, THOC3, POLR1C, PAK2, MRPS34, BCAS2, UTP25, SLU7, CIAO1, TELO2, PYROXD1, ATP6AP1, LYRM4, LONP1, KRTAP5-10, DHFR, FDX2,
HMGCR, ALG14, HSP90B1, EIF5A, LCE2A, RAP1B, PRR13, COG3, CDC45, TUBGCP2, GABPB1, CDC6, TSG101, PRPF40A, USP1, DAP3, MRPS14, ZRSR2, TNPO3, GTF3C2, PDCL, RPS6, TBCD, NUP43, LETM1,
GPKOW, RUVBL1, MRPL57, ADSS2, XRN2, THOC7, TTC7A, SLC9B1, PSMG3, PISD, TPT1, PSMA4, ETF1, H2AC16, TIMM44, RPS2, TRAPPC11, RPL38, PHF5A, DHX16, USP10, PMF1-BGLAP, NCAPG2, PGGT1B, EIF6,
SPCS2, MRPL34, KIF14, CMPK1, SAP30BP, DLD, THG1L, EXOSC4, BMS1, DDX3X, NDUFB9, ORC4, H2BC13, GTF2IRD2B, SDHC, RSL1D1, GTF2F2, H3-4, CDC5L, LIN52, RRP1, VMP1, RNF20, TXN, PABPN1,
EIF3C, ISG20L2, TUBGCP6, TEX10, URM1, RPP14, PNKP, UTP20, CRIPTO, SNRNP70, BCL2L1, UPF1, WDR18, EMC7, MRPL50, POM121C, SRBD1, IFNL2, METAP1, RFC2, TOMM20, USPL1, ILF2, PRMT5, DHX9,
GTF3C1, CENATAC, CTCF, NMD3, ATP6V1G1, H2AC15, CAND1, COX17, USP18, NGDN, H2AC17, AHCYL1, PDRG1, KCMF1, POLR2D, PKN2, DHPS, ERCC2, PHAX, FCF1, CSTF3, TARS1, MIS12, PCYT1A, DHFR2,
UBB, WDR12, COG8, POLD3, MAX, TMA16, CHAF1A, MCM4, HSPA8, H2AC6, ZNG1C, TFRC, MED28, SUPT4H1, UTP6, TMED10, NOP2, PNO1, NACA, MED17, COX7C, GNL2, KRTAP5-11, SNF8, MTBP,
MRPS27, TRAPPC8, HNRNPC, POLR3C, ELP5, SENP6, PSMG2, SNAPC1, AATF, TOMM40, MCM3AP, FKBP1A, RBM25, CWC25, NCAPH, ARGLU1, RPL35A, KRR1, RFC3, PSMC1, ZNG1A, TBCA, SETD1A, MRPL10, PAK1IP1,
GPN3, BRF1, KANSL2, KRTAP5-6, NUP205, PHGR1, HGS, MRPL17, MT1E, NUP62, RARS1, WDR3, SAP18, ANAPC2, CACTIN, ELP2, PLK4, XRN1, MAGOH, GBF1, NLE1, PREB, ATP5F1B, SCD, WDR5,
TRMT5, EIF5, BOD1L1, NOL8, TTC1, EFL1, MRPL48, H3C14, CHERP, RPL35, ARHGAP29, TRAPPC1, HDAC3, NOLC1, COPS4, LSG1, CDC37, SLC39A7, DYNC1LI1, RPE, CCT5, WDR25, KNL1, MTREX, PPA2,
WDR46, MRPL11, UTP11, PCF11, TUBGCP5, TAF12, TAF1, F2R, WDR70, OPA1, MARS2, COA5, NOP9, TBL3, DNAJC17, ANAPC11, PMPCA, FAM32A, NAA10, BOP1, RNPS1, MRPL21, ABT1, FBXW11, CDK11A,
RRP9, INTS3, H2BC11, NOM1, TRAPPC5, ISCA1, HSPD1, SKA2, ALG13, PPP1CA, ATG9A, DNAJA3, SRF, RBMX2, MCM3, NDUFB3, PTK2, DSN1, VRK1, TAF10, MPHOSPH6, POLD2, CCDC59, DENR, CNOT9,
TRAPPC2, ZNF407, FLII, SLC7A6OS, BCL10, CAPZB, NPAT, MED18, CENPW, MSTO1, PES1, MTPAP, RBM8A, IFITM3, SNAPC2, FNTA, RPL24, DDX24, NOL9, SUGT1, LTV1, CLTC, IMP4, ISCA2, TOP1,
NDOR1, IPO13, GOSR2, THAP1, PRPF18, NVL, RPAP2, DDX51, RBBP8, POP7, KRTAP4-11, NDC80, RPN1, EWSR1, ARHGAP35, ADSL, NCAPH2, DCP2, NOC4L, DNMT1, UROD, PSMD4, CCT4, PRPF6, MMS22L,
IK, LSM11, MAPRE1, RFT1, MAD2L2, GTF3C4, SPRTN, BYSL, SFPQ, YKT6, RAMAC, SRRT, ZNF431, 729574, LSM6, TARDBP, UBAP1, PELO, KIF20A, SGO1, AKIRIN2, ELAC2, EXOSC5, ATP5MG, NOL7,
DHX38, EIF2S2, URI1, ANAPC5, AKR1B15, SSB, GTF2A1, POTEG, WDR7, PNN, WDR55, POLRMT, MLST8, PKM, DDX41, NUMA1, HJURP, WDR36, RHOQ, PPIL1, CCNH, RRP7A, CHMP7, ORC1, RPN2,
SLBP, HAUS8, CFAP20, GGTLC2, CLASRP, ATP5F1C, DDX27, NOPCHAP1, SMNDC1, ZMAT2, RBM18, FAR2, CTNNBL1, TTI2, CENPA, DNAJC8, NUP54, SMC2, MRPL39, EIF1, GEMIN4, YAP1, HAUS2, MIS18BP1, DDX11,
EIF4A1, NDE1, HNRNPA2B1, STRAP, MRPS5, PGD, CT83, PSMD7, LSM10, DDX5, MRPS11, COG1, PPP1R2, METTL17, THAP5, INTS12, UFC1, MRPL36, UTP14A, VPS18, CDCA8, PARL, MRPL35, SF3B1, GOLGA6A,
RNGTT, TRIAP1, FAM133B, SMARCA2, FAAP24, SMARCB1, NDUFAF8, MRPL38, DIS3, AMD1, EIF2B5, GTF2F1, DUXA, ADAR, RBM22, MRPL37, METTL14, TIMM10, PDCD11, MANF, AFG3L2, RTEL1, ACTR1A, CDK4, CCAR1,
KRTAP5-1, TIMELESS, FAM91A1, IARS2, LCE2D, PSG2, UBR4, ZBTB17, EIF4G1, PAICS, LENG8, CIAO2A, GABPA, ZNF335, PGK1, FRG2C, NUP98, SRSF11, PFDN5, KIF4A, AIFM1, GTPBP10, MCTS1, INTS1, FAM25A,
RPS10, INTS8, RPL37, EIF5AL1, AARS2, SSX2, RPS19BP1, CCNB1, POP5, YPEL5, ARF4, GTF2H1, SRCAP, TFAM, MRPL46, RPF1, MED21, TUFM, BUB1B, DNM1L, ATP6V1F, PELP1, NUP107, GNL3L, GTF2H4,
H2BC5, FBL, ZBTB41, MED26, ARHGAP11A, GGTLC1, OGDH, MAPK14, SEC63, SON, COA3, CENPL, POLE, WDR77, PABPC1, DEFB129, MRPL45, YY1, CRLS1, MT1M, KRTAP5-7, ERCC6-PGBD3, OGT, MED7, UBE2L3,
H2AC20, COX7B, MRPL55, SCAF1, MAP1LC3B, CHMP3, DEFB103A, SOD2, ATP6V0B, NUP153, NCKAP5L, NUP214, ACTG1, THOC1, MRPL18, PTPN20, TRPM7, NUP155, CDK12, MRPS17, TMEM183A, SRPRA, GATB, MRPL28, THOC5,
PRKAG1, RPL36AL, AFG2B, DNTTIP2, TRMT6, CENPI, FSAF1, RPS25, INO80, DDX17, NHP2, LRPPRC, LCE1A, ZBTB35, TTI1, NELFE, ZCCHC9, RTF1, CIT, DDX46, SUDS3, RARA, UBE2D3, TSEN54, SNRNP40,
GTF3C5, PTPN11, EEF1B2, SMG1, NCKAP1, IGLON5, RTRAF, FCER1A, PARS2, IFNA5, KRTAP9-2, FECH, RNF103-CHMP3, SAMM50, NOP10, EIF3E, ESF1, TM2D1, UBA6, CELSR2, TRRAP, MRPL43, CMTR1, SLC25A26, EIF3M,
LIMS3, IMMT, H2BC6, FNBP4, RSPH9, BPTF, CSNK2B, SKP1, MRPL41, DNAJA1, NDUFA11, FAM50A, MIB1, POTEI, USP37, NCAPD3, HNRNPH1, NUCLEOLIN, BORA, ING3, EIF2B1, PWP1, UFD1, SRFBP1, MRPS35,
ACAP2, RNPC3, SUZ12, EIF4G2, GOT2, DLST, GEMIN7, ELOC, SMC5, RBMXL1, UBE2H, SPCS1, CD3D, MRPL47, NAA25, MRPL54, BCLAF1, MRPL23, POLR3E, PFDN1, STIL, IST1, ELMO2, RUNX2, RPRD1B,
SPDYE1, ARCN1, CIAPIN1, MRPS18A, MTRF1L, MAP3K8, XPO1, GINS3, BNIP1, PNISR, LCE2C, NIT2, IKBKG, PRDX2, KRTAP4-2, MRPS25, ZNF574, CDCA5, CD86, MRPL53, HIKESHI, CSNK1A1, MRPL30, BOLA3, TSR1,
SRP14, NDUFB1, LIN9, CIMIP1, RNF25, UTP15, KLF16, SEC61B, TUBG2, MYBL1, UBE2S, ATP5PO, MYG1, TTK, MRPL20, ARPC2, RMP64, IFNA4, KMT2B, NDUFS8, H2BC8, PAXBP1, LCE1F, DAXX, MRPS31,
TIMM22, ACLY, LARP7, DYNLL1, NDUFA3, APOH, CNTNAP3B, ESS2, URB2, PPIL4, NOL12, STRIP1, VPS13D, LIN54, VBP1, COIL, UBA2, OTOP1, ILF3, DDX52, SRP68, PDSS1, POLR1A, TRAPPC13, DMAP1,
TAF1B, CRCT1, ILK, RPP30, OXA1L, NDUFA5, ATP1A1, SART1, NAMPT, NFYC, SKA3, IPO9, UQCRQ, BTBD7, SHLD1, EED, NAE1, COX19, POLR2M, NRDC, NDUFA13, ARHGEF12, NUP58, PIK3R4, TAF7,
C8orf88, SMS, COQ4, SRP9, ELOF1, AKR1C2, BRIX1, PRPF3, SRP72, ZMAT5, VCL, PAF1, IDI1, FXN, XRCC3, IPPK, SDHD, PPP1R15B, GINM1, VCX2, EXOC8, SMG7, MAPK1, UNC50, MYBBP1A,
SMARCE1, LEMD2, KRTAP19-6, MRPL4, AURKA, UBE2NL, MRPS23, SYS1, ASH2L, C4orf51, KCTD10, UBE2V1, ZNF492, HEXIM1, DYNLL2, POLR1D, ZNF207, CMC1, AKTIP, DPF2, SRPRB, IPCEF1, RBM48, COG4, NOTCH2NLA,
MTIF2, TCOF1, EIF1AD, CTU2, AP2M1, MED8, DRD5, ITPR2, TCEAL7, MRGBP, MASTL, ATP5PB, MRPS10, WDR26, ZCRB1, TAF13, SLC16A5, STARD7, MRPS18C, CNOT7, RPTOR, VDAC2, ZNF69, GLRA2, VMA21,
SNRNP48, CEP55, NDUFS5, TP53RK, TYMS, GAR1, TIMMDC1, CRIPT, RICTOR, TARS2, WTAP, H2AC18, HYOU1, MCM10, ZNF593, VPS16, ORC3, EBNA1BP2, RRP36, RAB41, FCGR1BP, SPANXN4, APOOL, MARCHF5, SNX1,
CHD2, CACNB3, ECT2, H2AC12, SUCLA2, TRA2B, NGRN, CDC40, SUGP1, PRKRA, SSBP3

Screen: Cell-essential genes in FLO-1
Genes with a Scaled Bayesian Factor (BF) greater than 0 were identified as fitness genes (hits) for this cell line in this CRISPR screen. The modified BAGEL analysis computed gene-level BFs by the sgRNAs by averaging them instead of summing them. A 5% FDR threshold was used.
Cells: FLO-1 (Esophageal Cancer Cell Line)
Setup: Timecourse, 14 Days
Phenotype: cell proliferation
